Set: GSE137702 2 V 1 SELINEXOR HUMAN
Species: Homo sapiens
Database: Enrichr library RummaGEO DrugPerturbations 2025
Study: GSE137702
Set type: genes differentially expressed after treatment with a drug or compound
Resource: https://rummageo.com/

Up-regulated or higher (867):
PRELID2, ARPC2, MTAP, IPO5, USP40, ENO4, ARC, LRPAP1, PHETA2, ZNF771, HHIP, GPN1, HOXD13, MRPS5, GAA, PROM1, MIX23, DRAM1, PDIA6, MTARC1, KCNS3, TTC28, PIEZO1, NFATC1, BTBD1,
HIRA, TMX1, FKBP9, HSF4, ASAP1, LRRC4C, RPL37, SCUBE2, PLCE1, ATG7, TASP1, PHB1, EIF4A1, DNAJC1, BTN3A3, MIMS1, NBPF6, PPP2R3C, RAMP1, TLR2, ATG9A, CCT5, PHYHIP, CFAP20DC, TUBB4A,
INTS13, SV2C, WARS2, NUDCD2, ZDHHC2, PLA2G6, NFIA, TENT4A, CDH20, HTATIP2, TRUB1, ZIC1, EPB41, NAAA, PRXL2A, TNFSF12-TNFSF13, B3GNT7, BOK, MRPS2, TRIOBP, COL9A1, GAL3ST3, ZNF257, NLN, PIEZO2,
LOXL4, TXNDC16, NRXN3, ARG2, RBM19, INO80E, FASTKD3, RPP25, CMTM5, SIAH2, CCDC85C, MCCC2, ATP8A1, SLCO1B1, RNF208, IGFBP1, MYOM1, FCHSD2, PIK3R1, PEMT, CCDC134, MRPS9, KLHL23, MGLL, RPL11,
CHAMP1, TSFM, GRID2, TMOD2, HINT3, TRIP13, ATOH8, SMAD2, GPR150, TMEM229B, FREM3, NLRP11, SPATS2L, UBXN2A, PKN2, ATP13A2, RPL27, MBNL2, METTL8, RASSF10, HES7, CCDC47, PROS1, FAM184B, FSCN1,
PRXL2B, ARHGAP5, GNAZ, LIX1, TERT, XPNPEP3, PLEKHH1, NLGN3, PUS7L, SLITRK6, ASTN1, RAB33A, GATM, CBR1, NDRG2, BLMH, OGFR, TSPY2, ADAM23, RPS6KL1, FBXO17, NUDT19, COL2A1, NDUFAF2, AURKAIP1,
ARL6IP6, TYSND1, NBEAL2, HR, URI1, ADA2, PLAT, ABITRAM, ITM2A, SLC39A10, EIF4EBP1, LRPPRC, MIURF, TJP1, IL17RE, RNF144A, RAB7A, ZDHHC22, SNRPB2, TBC1D24, TMEM243, ETV2, RPL19, TNFSF12, MRPS27,
GTF3C2, RPE, ADPRS, ADCY2, MTHFD2, MARVELD3, HIGD2AP2, POLR3H, SAMM50, ARHGAP35, CHRAC1, FAM117B, NUDT16, GOLPH3, KRTAP11-1, ELP2, NHLRC1, KHDRBS2, ZSCAN5A, MGMT, LRRC8B, NAA80, EPB41L4A, NPM1, CNTN6,
ELOVL1, INSIG2, RETREG1, PAQR8, RPL23, SGTB, PYGL, FAM177A1, CDC42, MFF, CCDC184, LYSMD2, ACSM3, ACTL10, LNPEP, NAGPA, SLC25A1, LRRC61, CDCA7L, UPF3A, SGK3, ZNF629, PCNX4, SLC44A1, NIF3L1,
NLRP2, OR10AG1, IDH3B, SLC33A2, COPS8, ACAN, GULP1, CRNKL1, SCAMP1, TWF1, SMIM15, LRP5, EYA4, ADGRL2, POMC, C17orf100, MMP24OS, CNTNAP2, PIP4K2B, EPDR1, FKBP4, TMEM163, KIAA1755, STXBP6, KLK6,
IL17RB, CAMKK2, LRP3, MAPRE1, ATRNL1, STX7, TMEM123, ZNF483, ANKRD39, BID, GRID1, APMAP, NDRG3, CSNK2A2, RPL23A, MRPL40, LYRM7, AGFG1, CNNM3, MUC5B, PACRGL, CDV3, PPM1J, EGLN3, EIF5A2,
PWP1, CENPV, KHDRBS3, LCE1D, NANOS2, MOCOS, RABEPK, MAGEB6, PGM2, PRELID3B, ARL13B, CAB39, CTNND2, ZDHHC14, AJAP1, FASTKD5, RARRES1, MAP7D2, AFAP1L2, ALDH4A1, SHTN1, FAM162A, NIP7, MAF1, AKT1S1,
GFPT1, PTPRT, SCG3, G3BP1, SETD1A, ESF1, SYT6, PA2G4, SLC29A1, HS6ST1, PCDHGA5, BFSP1, APIP, PLA2G3, LARS2, EIPR1, SUB1, CCNH, XKR8, VPS28, PITPNB, CISD3, TSPAN8, CDH4, SNU13,
GPBP1, TIMCC, UXT, KCNA6, MMP23B, CPPED1, CST3, HID1, APOD, HHIPL1, PTPN20, SOX10, NDFIP2, MRPL30, FOLH1, CLIC6, COX11, GJA1, NELFCD, SETD6, CNOT2, DHX37, FERMT1, DOCK3, MED10,
KCNF1, PDE3B, OGFOD1, TRIM51, NPIPB15, JAM3, PGAP1, ENOX1, NARS1, RXRG, SDHA, PPP1R1B, DENND2D, PDZRN4, CTSZ, ZNF219, MGAM2, SSH2, ZMYM2, RPS19BP1, LRRC4, ECI2, KCNJ11, TEX55, RIMKLA,
HIPK2, NSFL1C, TGFBR3L, OGFRL1, CCDC51, MICALL1, PHOX2A, NHERF2, ANO3, S100A1, TNFAIP8, AKR1B10, PDK4, EVI2A, SHISA6, ATP6V1C2, CMTM7, NUBPL, TRAM1, APEX1, SINHCAF, ZNF296, MIA, RPIA, PPP2R3B,
CCN6, MPV17L, FAM50B, PLOD3, ENHO, GUCD1, SCO2, PAFAH2, PMP2, ITGA4, CNTN3, TXNRD2, THUMPD1, ZC3H7B, MRPS26, PDGFRA, LIN9, ERVMER34-1, CLDN11, SOWAHC, ALX1, MSL3B, HTRA2, OPLAH, MT1F,
ERCC8, UQCRC2, METAP2, CCDC117, TMED10, C8orf33, RHOQ, DUSP14, OCA2, DHX33, TRAF7, RNF175, HCN1, MRPL23, AGTPBP1, TRIO, ANKRD46, ACKR3, INF2, SSU72, KIF1A, PKNOX2, LRRC58, PFAS, GEMIN5,
ATP10B, CYRIB, SLC35D4, PPM1H, FN3K, FOXN2, RMP24, ZP3, ZBTB47, HAPLN1, VAX1, INO80C, SLC17A5, ATOX1, KIF2A, NEMP1, TBC1D22A, CCDC127, TFB1M, PKMYT1, ACTR1B, CCDC91, MAPT, WDR70, NOP56,
GTPBP6, RCC1, VTA1, CNTNAP3, LPCAT1, NEDD1, COG7, CWC27, OTULIN, SEPTIN10, USP14, DDX43, CA8, ADPRH, KCNAB1, LARP1, BRSK2, ARMCX6, BAIAP3, NPW, FBXL15, FARP1, ABHD3, FAM90A1, SSX2IP,
DTD2, CATSPERT, ITGA9, CMAS, COL11A2, F5, XRCC6, PPWD1, TLCD3B, ARIH2, UBE2K, SARS2, KLHL32, UCHL1, PCMTD2, NAT16, DMRT2, CAMKV, H4C15, OOEP, PEX10, HBA1, NME3, CNKSR2, GLDC,
AAMP, PNMA6A, ETFB, SMYD5, ENO3, COASY, FIP1L1, LDLRAD3, STAT5A, WASF1, NPR2, CTDSP1, HNF4G, ATPSCKMT, SPINT2, RNF40, CCNI, GLIS2, PLPP4, SNX18, MTFR1, UBE2N, GSN, ADSL, NR4A1,
NAP1L5, KCNMB4, TCFL5, DEMA1, SELENOT, CTXND1, PRKCD, CNNM2, RIMOC1, B4GAT1, NXN, EARS2, POMGNT2, NCKIPSD, PADI2, CDH6, SMTN, MPG, DYRK1B, MTMR12, PDCD6, C12orf76, SCN9A, MACROD2, MRPS30,
IPO11, PIGF, ARHGAP17, NMRAL1, TSPAN7, NEURL4, PEX26, MT1G, RIOX1, RPL8, ICAM5, EEF1A2, CNTN1, SHC4, PALS2, CLEC14A, METTL26, MT1E, TSPYL5, ERAL1, VKORC1, PSAT1, DNAH2, HSPG2, NME4,
CPOX, PARP8, USP22, SLC1A4, ANAPC5, ENTPD6, RGS11, SLC26A2, ACSS1, NTRK3, MRPL45, CARMIL3, GSPT1, FAR2, NXPE3, TSPYL1, PCDH15, CERS1, EMB, JAG2, RCCD1, CNTNAP3B, MDH1, FARP2, GNPTAB,
PAPSS2, SLC7A5, SCGB2B2, EPHA3, ATP1A3, TRIM67, SORCS3, PAX3, ATG4B, PSMB5, GPC6, CACNA1B, SPIN4, EIF5AL1, LOC112694756, AKR7A2, SCARB1, GFI1B, TOP1MT, TNFRSF10A, COL9A2, RPL36AL, TUNAR, TMEM98, SLC25A19,
HTR2C, TTC1, NPEPL1, TSLIG3A, ISL1, GABRA5, FGFR2, CNBP, FZD9, SBF1, PDCD2L, HSD17B4, PCDHB11, TRMT5, PELP1, CNDP1, EXOSC7, RAB3IP, PIK3CB, HSD17B6, VSTM2B, DFFB, UBXN10, VAX2, MARCHF6,
RASGRP1, PRICKLE1, KANSL3, RASL10B, GATB, BRINP2, STX12, VPS25, URM1, MT3, PRG2, LRP1B, MLXIP, SLC7A2, PNRC2, HOXA13, RPAP3, FAIM, FMO4, KDM7A, USP48, C1QBP, PCMT1, AGMO, ZIC3,
EPCAM, ZIC4, ASTN2, HDAC2, NBPF4, LNX1, DRC9, KIAA0930, NR0B1, MAP6D1, QPCT, UGT8, SGMS1, GALP, SUMO2, CDC123, PET117, NKAIN1, DNAJC5, DNPEP, HMGCR, POPDC1, CCND3, ZNF883, METAP1,
TMEM102, PCDHA1, TMOD1, SLC13A5, KLHL14, H3C7, TRIM61, CEND1, PAQR3, RTL10, NIPAL3, SS18L1, XPOT, ZBTB35, RND2, GRIK5, EBPL, ALCAM, LRIT2, PRKAG2, GNA14, NT5C3B, MRPL50, TNS3, SERF1A,
CYB5R4, GPR39, PTCD3, ZFHX4, MAB21L2, TIMM22, KLHDC9, APPL2, DDX1, ACACA, GAS2, INTS10, OPCML, SORD, SYNDIG1, CDK5R1, UBB, HSD11B2, RNF125, ALG10B, IGLON5, GAL3ST1, AMN1, CNNM1, GAB4,
CRYBA2, CYP27C1, DIPK1A, IGF2, DNAJC21, LRRC73, PRDM13, ACOD1, WIPF2, ANKH, TFAM, COX5B, NEFH, NAA50, EVI5, CASKIN1, AZGP1, FKBP1A, CMSS1, TTC38, LIMA1, TBL1Y, BHLHA15, FBXO7, DDRGK1,
IMPA2, PLEKHB2, AXIN1, COL9A3, EZR, THEM6, SCARB2, ARHGEF10, SEH1L, TAFA5, YWHAE, AGGF1, CHURC1-FNTB, ERBB3, SLC38A5, RRAD, MED24, OMG, ST3GAL5, MAMDC2, CPNE7, ADRA2A, MAN2A2, RHPN2, TRMU,
DLEU7, CCNO, NTHL1, MYO16, PLPP1, STK32B, BDP1, MCRIP2, SELENON, GPR37, LUZP2, RPS7, KDM1A, ZDHHC8, UGDH, PLIN2, GOLM1, TUFM, TFDP1, NSA2, EIF3C, GLTP, CNRIP1, TTC33, MRPS35,
TOMM22, NPPC, SLC6A6, PPFIBP1, ZFR, KIAA2013, FAXC, ADGRA1, GIT1, OPRL1, DENND1C, IGSF11, MCIDAS, ANKRD18A, COA3, ATG9B, MCMDC2

Down-regulated or lower (469):
ABCA4 ABL2 ABLIM1 ACBD3 ACER1 ADA ADAM8 ADAMTS14 ADAR ADARB1 AGAP5 AK5 ALDH16A1 AMH ANAPC2 ANK1 ANKHD1 ANKRD13D ANXA1 AP5B1 APBB3 APOBEC3D APOBEC3G ARAP3 ARHGAP18
ARHGAP26 ARHGAP27 ARHGEF12 ARID5B ARSD ARSJ ARTN ASAH2 ATP9A B4GALT1 BASP1 BCL9L BLZF1 BMAL1 BMF BOC BRD8 BTBD19 C11orf21 C11orf68 C19orf33 C1orf54 C20orf204 C3orf80 C4A
C5orf63 C6orf62 CACNB4 CACNG7 CACNG8 CANT1 CANX CARD16 CASP1 CASP7 CAV1 CCDC163 CCDC71L CCDC80 CCDC89 CCDC9B CCN2 CCS CCSER1 CD274 CD53 CD59 CD83 CDAN1 CDH24
CDHR2 CDPF1 CEL CEP126 CEP295 CFAP251 CFH CH25H CHGB CHST15 CHST2 CLCNKA CLDN4 CLEC1B CLTB CNN2 CNOT6 COBLL1 COL17A1 COL18A1 COL22A1 COL4A5 CORO6 CPEB4 CPED1
CPVL CREB3L1 CSF1 CTSH CTSK CYP4F11 CYP7B1 DAPK1 DBN1 DCBLD2 DCHS1 DDX60 DENND2B DEPP1 DHRS2 DISP2 DLG1 DLG5 DNAAF3 DNAH10 DNAH14 DNASE1 DNMBP DOK3 DPF2
DTX1 DUSP8 DZIP1L EBI3 ECM1 EDA2R EDN2 EDNRA EFNA4 ENDOV ERRFI1 ESAM EXD3 FAM120C FAM161B FAM174B FAM193B FAM221A FAM241A FASN FBLIM1 FCRL6 FKBP15 FLOT1 FLT4
FNBP4 FRMD4A FRMPD3 FRRS1 FUT3 GABBR1 GARIN1B GCGR GDPD5 GGA3 GIPR GJD3 GLI2 GNB5 GOLGA6L4 GOLGA8N GORAB GPATCH2 GRIN3B GRIPAP1 GRK6 GSPT2 GYG2 HCN3 HDAC5
HECTD2 HECW2 HERC5 HFE HGFAC HIF1A HLA-A HLA-C HLA-F HNRNPH1 HOXC8 HPSE HRH2 HUWE1 IFI16 IFIT2 IGFBP6 IGFBP7 IL13RA2 IL2RB IRAG2 ITGA1 ITGA3 ITIH4 ITPRIP
JHY KALRN KANK2 KCNB1 KCNH3 KCNMB1 KCNN4 KDM5B KDM5C KDM6A KIAA1191 KIF21B KLHL29 KMT2B KRT80 L1CAM LAMB3 LARP6 LDB3 LIN28B LLGL1 LMAN2 LMNA LONP1 LOXL1
LRRC2 LRRC37A3 LRRC4B LRRC66 LRTM2 LTA LYN LYST MAGT1 MAML1 MAP6 MAP7 MAST4 MCL1 MCTP1 MCTS1 MDM4 MED17 MEF2D METTL13 MGAT4B MGAT5B MICAL2 MINDY4 MMACHC
MMP9 MORF4L2 MTHFR MUC19 MUS81 MYCBP2 MYL5 MYOF NAA40 NALF1 NBPF20 NBPF3 NECTIN2 NFATC4 NHS NHSL2 NID1 NIPAL2 NIT1 NKX1-2 NLRC5 NOD1 NOVA2 NOX4 NPAS2
NPIPB6 NR1D1 NR3C1 NRXN2 NUAK2 NUDT14 OCRL ODF2L ODR4 OFD1 OLFM1 P3H2 PABIR3 PCDH10 PCF11 PCNX2 PDE4D PDLIM1 PERP PHACTR3 PHKA2 PHLDA2 PHLDA3 PHYKPL PILRA
PIP5K1A PIWIL4 PKN1 PLB1 PLCD3 PLCL2 PLEKHG2 PLIN4 PLS3 PLSCR4 PMEPA1 PML POLR3C POSTN PPARD PPARG PPP1R15B PPP2R5B PRELID1 PREX2 PRKD2 PRPF3 PRR22 PRRC2C PRRG1
PRSS12 PSMB8 PTPN21 PTPRE PTPRH PTPRU PYGM RAPGEF3 RASGRP2 RASL10A RASSF3 RBFOX3 RBMS3 RBPMS RCBTB2 RCSD1 RFTN1 RGS3 RIMS1 RIPK1 RMND5B RNASEH2C RNASEL RND3 RPS6KC1
RTL9 RTN4RL1 RUFY1 SCAMP3 SCART1 SCML1 SDSL SEMA4A SEMA4C SERPING1 SESN2 SH2D3C SHC1 SHROOM2 SLC12A1 SLC19A3 SLC25A14 SLC2A3 SLC39A1 SLC39A13 SLC41A1 SLC44A4 SLC67A1 SMIM33 SMPD1
SMURF1 SNX8 SOAT1 SPATA17 SPIB SPNS2 SPRED3 SPTB SPTBN5 SRRM3 STAC STARD8 STING1 STK17B STX3 SUSD6 SYNJ1 TAF1 TAPBPL TBC1D9B TBX2 TCIM TELO2 TFAP2B TFE3
THNSL2 THOC2 THSD1 THSD4 TIMP1 TLCD5 TMC1 TMC8 TMED7-TICAM2 TMED9 TMEM150C TMEM26 TMEM54 TNFAIP2 TNFRSF1A TNFRSF25 TNNT1 TNRC18 TOR4A TP53BP1 TP53INP1 TPM1 TRAPPC10 TRIM13 TRIM38
TRIM52 TRIM55 TRIM56 TRPA1 TRPC4 TSPAN17 TSPAN5 TSPAN9 TTC39B TTR ULK3 UNC13D UNC5B USP11 USP9X VCL VPS37B VPS39 VSNL1 WAS WBP2NL WDFY2 WDR31 WHR1 WIPF3
WNT3 WNT9A XIAP YJEFN3 ZBBX ZBTB7B ZDBF2 ZFPM2 ZFX ZKSCAN3 ZNF280C ZNF354C ZNF554 ZNF655 ZNF841 ZRSR2 ZSCAN12 ZSWIM8 ZXDA
